CPC020 VCAP 6H-diflunisal-10.0
Homo sapiens, Enrichr library LINCS L1000 Chem Pert

Set type: genes differentially expressed after treatment with a drug or compound
Resource: https://clue.io/

Up-regulated or higher (22):
- ACTL8 (actin like 8)
- AKT2 (AKT serine/threonine kinase 2)
- ASB4 (ankyrin repeat and SOCS box containing 4)
- ATRAID (all-trans retinoic acid induced differentiation factor)
- C2orf68 (chromosome 2 open reading frame 68)
- CACNA1C (calcium voltage-gated channel subunit alpha1 C)
- CASP2 (caspase 2)
- CDC45 (cell division cycle 45)
- CISD1 (CDGSH iron sulfur domain 1)
- CLCN4 (Cl-/H+ antiporter 4)
- CYP2R1 (cytochrome P450 family 2 subfamily R member 1)
- CYP39A1 (cytochrome P450 family 39 subfamily A member 1)
- GYG2 (glycogenin 2)
- MAPKAPK5 (MAPK activated protein kinase 5)
- PAK4 (p21 (RAC1) activated kinase 4)
- REX1BD (required for excision 1-B domain containing)
- SGSH (N-sulfoglucosamine sulfohydrolase)
- SMARCA4 (SWI/SNF related BAF chromatin remodeling complex subunit ATPase 4)
- SPAG4 (sperm associated antigen 4)
- TMCO1 (transmembrane and coiled-coil domains 1)
- WASF3 (WASP family member 3)
- ZNF783 (zinc finger protein 783)

Down-regulated or lower (12):
ANK1, ANKRA2, EPHA3, IMPG1, IQCH, KAT7, KHDRBS3, KLK13, NALF2, NPRL3, NQO2, PTPN13
